# Ixazomib_HepG2/C3A

Organism: Homo sapiens
Source: Harmonizome dataset Tahoe Therapeutics Tahoe 100M Perturbation Atlas
Set type: drug perturbation
Association: gene-drug perturbation associations by differential expression of gene following drug perturbation
Measurement: gene expression by RNA-seq

Ixazomib perturbation in HepG2/C3A cell line (Tahoe Therapeutics)

Increased expression (100):
SERPINA1, C3, SPTBN1, IGFBP1, EEF2, SVIL, SERPINA3, HIVEP2, HSP90AB1, TIMP1, PCBP2, ENO1, ITGA2, RALGAPA2, DDIT4, ASPH, RPL3, PEG3, APLP2, MT2A, VEGFA, MYH9, ZNF292, NFE2L1, EEF1A1,
NDRG1, FNDC3B, KYNU, TNS1, HSPD1, TPM3, CTSB, PPP1R15A, KMT2C, HOOK2, HSP90B1, HSP90AA1, LRRTM4, ARFGEF3, BHLHE40, EIF2AK2, TNFRSF10B, USP47, TF, HSPA1A, DOCK5, CCL20, P4HA1, CSGALNACT2, HSPA1B,
TNIP1, EIF4B, EEF1G, CRLS1, CHST15, GBE1, FHIP1A, ID2, HNRNPA1, SPAG9, RAD51B, JAG1, ARRDC3, CEMIP2, GRB10, HSPA9, MXI1, RNASET2, GSE1, PFKFB3, UBXN7, DSCAM, PHYHIPL, HIPK3, RAB6A,
FAM13A, OLA1, ERO1A, OSMR, USP6NL, CTNNB1, SLC41A2, MYL6, KIAA1217, WDFY3, SOD2, OPTN, MTR, DSG2, NPM1, ACSL5, B2M, NPTN, FBXO42, ROBO1, PIAS2, RB1CC1, SERPINE1, KDM6A, YWHAG

Decreased expression (100):
- FBF1 (Fas binding factor 1)
- SLC38A2 (solute carrier family 38 member 2)
- GPC3 (glypican 3)
- APOA2 (apolipoprotein A2)
- APOB (apolipoprotein B)
- VCL (vinculin)
- EHBP1 (EH domain binding protein 1)
- DLC1 (DLC1 Rho GTPase activating protein)
- NKD1 (NKD inhibitor of Wnt signaling pathway 1)
- ITGAV (integrin subunit alpha V)
- PTCHD4 (patched domain containing 4)
- GAPDH (glyceraldehyde-3-phosphate dehydrogenase)
- RERE (arginine-glutamic acid dipeptide repeats)
- TM4SF1 (transmembrane 4 L six family member 1)
- TRIM26 (tripartite motif containing 26)
- TPT1 (tumor protein, translationally-controlled 1)
- BCL2L1 (BCL2 like 1)
- EGR1 (early growth response 1)
- SCD (stearoyl-CoA desaturase)
- ANKRD1 (ankyrin repeat domain 1)
- NPAS2 (neuronal PAS domain protein 2)
- LMCD1 (LIM and cysteine rich domains 1)
- RBM39 (RNA binding motif protein 39)
- PTPRM (protein tyrosine phosphatase receptor type M)
- ZBTB20 (zinc finger and BTB domain containing 20)
- PLCB1 (phospholipase C beta 1)
- ERRFI1 (ERBB receptor feedback inhibitor 1)
- FARP1 (FERM, ARH/RhoGEF and pleckstrin domain protein 1)
- RPL11 (ribosomal protein L11)
- SNTB1 (syntrophin beta 1)
- PLIN2 (perilipin 2)
- GPAM (glycerol-3-phosphate acyltransferase, mitochondrial)
- GNB1 (G protein subunit beta 1)
- ZNF644 (zinc finger protein 644)
- FN1 (fibronectin 1)
- AMBP (alpha-1-microglobulin/bikunin precursor)
- FTL (ferritin light chain)
- PTPRK (protein tyrosine phosphatase receptor type K)
- LYZ (lysozyme)
- GMDS (GDP-mannose 4,6-dehydratase)
- STAU1 (staufen double-stranded RNA binding protein 1)
- STK17A (serine/threonine kinase 17a)
- SLC20A2 (solute carrier family 20 member 2)
- PEG10 (paternally expressed 10)
- APOA1 (apolipoprotein A1)
- GNAS (GNAS complex locus)
- UBASH3B (ubiquitin associated and SH3 domain containing B)
- RRBP1 (ribosome binding protein 1)
- DNAH17 (dynein axonemal heavy chain 17)
- RAPGEF5 (Rap guanine nucleotide exchange factor 5)
- MYO1E (myosin IE)
- A2M (alpha-2-macroglobulin)
- CMIP (c-Maf inducing protein)
- RPS27A (ribosomal protein S27a)
- DST (dystonin)
- RPL37A (ribosomal protein L37a)
- ITIH2 (inter-alpha-trypsin inhibitor heavy chain 2)
- GPC6 (glypican 6)
- PABPC1 (poly(A) binding protein cytoplasmic 1)
- FRMD5 (FERM domain containing 5)
- ABLIM1 (actin binding LIM protein 1)
- ARL5A (ARF like GTPase 5A)
- TNFSF14 (TNF superfamily member 14)
- EIF4G3 (eukaryotic translation initiation factor 4 gamma 3)
- SMURF2 (SMAD specific E3 ubiquitin protein ligase 2)
- SCN9A (sodium voltage-gated channel alpha subunit 9)
- CP (ceruloplasmin)
- ZFHX3 (zinc finger homeobox 3)
- ITPR2 (inositol 1,4,5-trisphosphate receptor type 2)
- RPS8 (ribosomal protein S8)
- SELENOP (selenoprotein P)
- IGF2 (insulin like growth factor 2)
- GK (glycerol kinase)
- ACSL4 (acyl-CoA synthetase long chain family member 4)
- ZHX2 (zinc fingers and homeoboxes 2)
- ACSL3 (acyl-CoA synthetase long chain family member 3)
- RPS24 (ribosomal protein S24)
- TNRC6B (trinucleotide repeat containing adaptor 6B)
- RPL35A (ribosomal protein L35a)
- SYNJ2 (synaptojanin 2)
- MBNL3 (muscleblind like splicing regulator 3)
- MAML2 (mastermind like transcriptional coactivator 2)
- VIL1 (villin 1)
- CDH2 (cadherin 2)
- ABTB3 (ankyrin repeat and BTB domain containing 3)
- PERP (p53 apoptosis effector related to PMP22)
- CADM1 (cell adhesion molecule 1)
- PLAC8 (placenta associated 8)
- GCC2 (GRIP and coiled-coil domain containing 2)
- BMPR2 (bone morphogenetic protein receptor type 2)
- SLC6A14 (solute carrier family 6 member 14)
- RPS29 (ribosomal protein S29)
- SORL1 (sortilin related receptor 1)
- NCOA7 (nuclear receptor coactivator 7)
- RPL38 (ribosomal protein L38)
- SIPA1L1 (signal induced proliferation associated 1 like 1)
- RPL9 (ribosomal protein L9)
- HDAC4 (histone deacetylase 4)
- ACOX3 (acyl-CoA oxidase 3, pristanoyl)
- TMEM123 (transmembrane protein 123)
